# Cd90 Epcr Fitness Hscs GSE155180 1

Organism: Homo sapiens
Source: Enrichr library RNAseq Automatic GEO Signatures Human
Set type: genes differentially expressed between conditions of a GEO RNA-seq study

Up-regulated or higher (250):
AASS, ABCA3, ABCB1, ABCB11, ABCC4, ABHD2, ABHD4, AC005336.5, ACE, ACHE, ADAMTS3, ADAMTS6, ADCY6, ADCYAP1, ADGRB2, ADORA2A, AJUBA, AKAP19, AKT3, ALS2CL, APBA2, APLP1, ARAP3, ARHGAP6, ARL15,
ASPHD1, ASPNAT, AVPI1, B4GALNT1, BACE2, BCL6B, BEX1, BMERB1, C1orf116, CA2, CARD10, CARMIL1, CARMIL3, CASS4, CAVIN1, CAVIN2, CCL1, CCL2, CCM2L, CDC42EP1, CDH24, CEP170B, CFAP161, CGN, CHRM4,
CKB, CLCN4, CMPK2, COL15A1, COL4A5, CORO6, CRABP1, CTDSPL, CXCL12, CYP4F22, DIRAS1, DLC1, DNAJC6, DNM3, DUSP5, DZIP1, EEF1A2, EFL1P1, EHD3, ELAPOR2, ELOVL7, EPOP, ESAM, ETV4, F2R,
FAM131B, FAM184A, FAM43B, FCER1A, FEZ1, FKBP10, FLNC, FOXL2, FSD1, FXYD6, FZD7, GABRB2, GDF15, GFI1B, GFOD1, GLP1R, GMPR, GNAI1, GP9, GPC3, GPC5, GPR161, GPR176, GPRASP1, GRAP2,
GRIK4, GUCY1B1, HAPLN3, HBD, HBE1, HBZ, HEY1, HIP1R, HPGD, HPGDS, HPSE, HSPA2, HTRA3, IGSF3, IL1B, IL21R, IL7, INPP4B, ISL2, ISYNA1, ITGA6, ITGA7, ITGA9, ITGB3, ITGB5,
JAKMIP2, KALRN, KIF1A, KIF5A, KIF5C, KIFC3, KIRREL1, KIRREL2, KREMEN2, KRT79, LANCL3, LONRF3, LOXL3, LRCH2, LRRC4B, LRRC8B, LTBP1, MCC, MEIS3, METRN, MFAP2, MFAP3L, MITF, MMP14, MMP15,
MMP16, MOCS1, MT2A, MYLK4, MYO1D, NES, NFIB, NTS, OGDHL, OLIG2, PBX1, PCBP4, PDE3A, PDGFRB, PEG3, PFKFB2, PHF21B, PI4K2A, PKDCC, PLEKHA7, PPIC, PPP4R4, PROS1, PRRG1, PRRT2,
PSD, PTGS1, PTGS2, PTPRU, RAB11FIP5, RAB27B, RAB3C, RAB43P1, RASGRP3, RDH10, REM1, RHEX, RPL23AP47, RSAD2, RYR2, SAMD14, SCAMP5, SDC1, SDC3, SDSL, SEMA7A, SEPTIN5, SEPTIN8, SERPINB9, SEZ6L2,
SGIP1, SH3BGRL2, SLC22A17, SLC35D3, SLC44A1, SLC4A11, SLC8A3, SLCO2B1, SNPH, SOX8, ST8SIA6, STON2, STRIP2, STUM, SV2A, SYN2, SYNJ2, SYP, SYTL4, TAC3, TAFA2, TAL1, TAMALIN, TBX20, TCF15,
TEAD2, TEAD4, TEK, THY1, TJP2, TMEM163, TMEM54, TMEM98, TPBG, TRIM15, TRPC1, TSLIG3A, TSPAN5, TSPAN9, TTLL7, TUB, TUBB2B, UBASH3B, UBTD1, UNC13A, UNC13B, USP18, WSCD1, XPR1, ZNF560

Down-regulated or lower (250):
ABI3, AC079325.6, ACP3, ACY3, ADAM19, ADM, ALDH1A3, ALDH3B1, ANO9, AOAH, APCDD1, ARL4C, ARSD, ASGR2, AXL, B3GNT5, B3GNT7, BCL6, BIN1, BLNK, BMF, C10orf105, C1orf162, C9orf72, CAPN2,
CARMIL2, CCR6, CCR7, CD101, CD180, CD1A, CD1B, CD1C, CD1E, CD300LB, CD74, CD93, CDH1, CEBPD, CES1, CLEC10A, CLEC4A, CLEC5A, CLEC7A, CLECL1, CLMB, CLNK, CNR2, COL24A1, COL25A1,
COLGALT2, CPLX1, CRLF2, CRYBG1, CSF1R, CSF2RA, CSF3R, CST3, CTB-133G6.1, CTSG, CUL7, CXCR3, DAB2, DAPP1, DEPP1, DPEP2, DTX4, EEPD1, EMP1, EPB41L3, EPCAM, EPX, FAAH, FAM178B, FCER2,
FCGRT, FCMR, FGD2, FGL2, FHIP1A, FKBP9, FLVCR2, FOSL2, FZD2, GGT5, GNGT2, GPR146, GPR183, GPR20, GPR35, GPR68, GPRIN3, GRAMD1B, HAL, HCK, HLA-DMB, HLA-DOA, HLA-DPB1, HLA-DQB1, HOMER2,
HSPE1P18, HVCN1, IFI35, IL13RA1, IL1R2, IL4I1, IL6R, ING5, INPP4A, IPCEF1, IRF4, IRF7, IRF8, ITGAD, ITGB7, ITPRIPL2, JAG1, JAK2, JAK3, JAML, KCNK10, KCTD12, KCTD15, KIF17, KLF4,
KMO, LAIR1, LDC1P, LGALS3BP, LGMN, LPAR6, LPO, LRP1B, LRRC25, LRRK2, LSP1, LTB, LYZ, MAG, MARCHF1, ME1, MFAP4, MPEG1, MPO, MPZL3, MRC1, MS4A1, MS4A6A, MS4A7, MYCL,
MYO18B, MYOF, NAAA, NAPSB, NCF2, NIBAN1, NIBAN3, NKG7, NLRC4, NLRP12, NPM1P25, OSCAR, P2RY6, P3H2, PADI2, PADI4, PCSK9, PHF19, PHOSPHO1, PIK3CD, PIK3R5, PILRA, PIWIL4, PKIB, PLAC8,
PLBD1, PLD4, POU5F1P3, PPP1R3E, PPP4R1L, PREX1, PSTPIP1, PTPRCAP, PTPRE, PTPRJ, PTPRO, RAB11FIP1, RAB7B, RBM47, RCBTB2, RGL1, RGS19, RNF125, RNF19B, RP11-211G3.2, RP11-705C15.2, RP13-128O4.3, RUFY3, RXRA, S100A8,
S100A9, S100B, S100Z, SAMHD1, SDC2, SERPINB8, SERPINF1, SERPINF2, SGSH, SH3KBP1, SH3TC1, SLAMF7, SLC12A3, SLC16A14, SLC2A9, SLC34A1, SLC41A2, SLC4A3, SMIM14, SMPD3, SPIB, SPNS3, ST14, STAB1, SULF2,
SVIL, TAPBPL, TCF4, TESMIN, TGFBI, THBD, THEMIS3P, TIFAB, TLR1, TLR10, TLR2, TLR7, TNFRSF13C, TNNI2, TNNT3, TRPM2, TTC7A, TYROBP, UNC93B1, UPK3A, VIM, ZC3H12D, ZNF366, ZNF532, ZNF710

Study: GSE155180
